Organism: Homo sapiens
Source: KnockTF
Method: differential expression after knockdown or knockout of a transcription factor or cofactor; direction is not given

Most changed genes, in the source's order (500):
STAB2, LOC643733, GDNF, CNTN5, TBX15, GABRA2, CYP4X1, GBP1, LAMA2, ENOX1, DPYSL5, ANKRD18A, CHRNA3, ZNF704, VAT1L, ESR1, DPP6, PAX5, B3GAT1, LOC100240735, GRIA3, NRXN3, BCL11A, PRSS12, KCNQ2,
FAM149A, NOX4, OR1D2, PCDHGC3, C9orf153, SLC9A7, ATP6V1G2, SYT8, KCNC2, EFEMP1, CDH12, STOX2, SCHIP1, MUC6, ALPK2, CD160, SKAP1, FAM20C, MYT1L, ARSI, OLIG2, MUC17, IGFL2, ZFP28, PKHD1L1,
GRAMD1B, ELN, TFEC, PAWR, CACNG7, PDE1A, PODN, CYP4F8, PROK1, LOC153910, HTR7, COL20A1, PRDM5, PARVG, HPGDS, ANOS1, CALCRL, SMYD1, KDR, ANGPTL2, TRIM55, ABI3BP, NETO1, APOA2, C4BPA,
KRT78, PLA2G2A, HMOX1, PTCRA, HEPACAM, TRIM6-TRIM34, RIMS4, EPS8, FAT3, SOX7, DLX3, MAP2, MAGEB16, USH2A, LILRB1, FBN3, NAALADL2, NRSN1, PRDM6, PSD3, WBP2NL, PCDHA10, ZNF471, UMODL1, OR10K1,
PLD5, F3, SAG, ONECUT1, PROM2, GHRL, CADPS, RNF112, SLA, CLEC5A, BNC2, ELSPBP1, BDH1, ALLC, FOLH1, GAS2L2, PRSS1, TMC2, GFRA1, SLC34A2, ALOX15, ELAVL4, GRIK2, RAPSN, KRT75,
ADAMTSL1, ALOX12B, ANKRD36BP2, PNMA2, CNTN6, NECAB2, KCNIP3, FCRL5, PRTG, SLC6A10P, ADRA2B, DNAH12, CTNNA2, GABRG2, FCRLA, ZMYND15, EPHA1, RSPH10B, FA2H, SMO, FRY, APOBEC3H, IQCF3, EPB41L4A, SYCP3,
PCDH15, RAET1K, LRP2, RGS8, CCN3, GABRB2, ADAMTS15, LRRC15, EMX2OS, TCEAL7, SLFN13, GDPD4, LAMC2, NID1, OLFML2B, RPL13AP3, PLCB4, FHL1, DCLK1, SVOPL, RUFY4, INMT, ENHO, TYROBP, GRM4,
H1-0, LRRC10B, KLK4, SLC13A5, SIGLEC5, PHF21B, ST3GAL6, ABCB11, SCTR, TEKT3, CDK15, CACNA1C, GUCY1A1, ECT2L, C16orf90, MPZL2, CTRC, LOX, PRG4, CHIT1, MRO, CADM3, NSG2, PRELP, RNF183,
CTTNBP2, ETS1, KLHDC9, ADAMTS2, CD300A, HRCT1, LY6G6F, BMP7, CIDEC, CCN6, SLC5A1, SLC34A1, DTX1, MIR17HG, IFI44L, HDAC9, PLXDC1, MME, IGFBP2, POU2F3, HKDC1, OR52B2, LRRTM1, GLOD5, ARG1,
NLGN4X, EVC2, CYP2B6, LTC4S, WDR38, WNT16, P2RY10, KLHL31, TDRD10, NDST3, SCNN1B, TMEM26, PRPS1L1, FLJ21408, FRG2B, LRRC34, MTNR1A, CHN2, GPR155, SACK1C, SYT6, PRR18, CALHM3, GBX1, FCGR2B,
CYP17A1, RASGRF1, UNC80, NEK10, CAVIN3, SIGLEC6, IL24, NRP2, CLDN2, ITGBL1, KRT42P, GOLGA6B, MYCNOS, MED12L, SPINK13, PGC, ABCG2, NXPH1, DUSP2, CACNB4, FRMD4B, GPHA2, STMN4, FGFR2, TRPM5,
SLC4A4, TBX5, FERMT1, SLC22A2, TGM3, MCHR1, HHLA1, SLC47A1, GPA33, NUP210L, ZNF385B, MUC4, MAGED4, CATSPERT, CD300LG, WDR72, ARNT2, KBTBD11, ZHX2, CHST13, SLC24A3, KRTAP24-1, GPX6, HCG22, CD48,
CREB3L3, GADD45B, EBI3, CLDN14, GNLY, PTPRG, ABCA10, OR6Y1, MATN4, CCKBR, PLXNA4, OR1I1, LRRC2, RYR2, EVPL, C16orf89, TNC, ISM2, B3GNT7, SYN2, ZNF415, GPC5, PCDHA2, GRAMD2A, CCDC68,
KRT222, GJA4, HS3ST2, MYCBPAP, TMEM132B, FNDC7, AFF2, RASSF6, PRSS55, LOC284661, PRKCH, KIAA1217, SLC18A3, MATN2, OMP, IL2RA, TNS3, LILRA6, OR9A4, HCK, DLX6, CACNG4, ATP10B, MYO5C, DSG3,
PADI1, SLC25A27, NEURL3, NEUROG2, NRXN1, LRRC55, SRL, GLT8D2, COL1A2, RPL13AP6, CCDC80, SELPLG, SCNN1G, KCNH7, BPESC1, ARHGEF38, TPD52, HOXD9, AFP, GLB1L3, ACTL9, TRIML1, IGFBP5, ABCC6P1, PRSS2,
PROC, ILDR1, SPEF2, CLU, MASP1, HAVCR2, TUBA3E, CTNNA3, TBC1D3P2, PSG5, SPON1, FRMD3, KCNS3, NKAPL, SDK1, CSF1R, HS3ST5, OIT3, ABCG1, HGFAC, MYRF-AS1, USHBP1, NAV2, FNTB, WNT9B,
CLEC3B, EYS, CELA2A, THSD7A, TULP1, KRT14, RAP1GAP2, COL2A1, FAM171B, OSCP1, CALHM6, SLAMF7, AMBN, POU3F2, INPP4B, B3GNT6, MSH4, SIDT1, IRAK3, BHLHE41, STEAP4, KLRD1, ROBO4, ADAMTS1, CBY2,
SLIT1, OR11A1, ELOA2, NEFL, CD274, TNFSF10, HSD17B3, PSORS1C1, SCN8A, ATP2C2, DIRAS3, PKD2L2, ALDH3B2, SPMIP6, NPM2, CD6, ATP2B3, CD5L, SLC8A3, KLF8, HAS1, LIPA, MGP, BICC1, C4BPB,
SIRPD, OMD, CRP, TRPC6, CNGA3, LIX1, LRMDA, POU4F2, PART1, CACNA2D1, KCNJ3, BMPER, SOAT2, GPR25, PYGO1, RCAN2, CATSPERE, FUT7, CCIN, PLA2G4E, FAM180A, LOC440700, SAMD11, NRG1, LRRTM4,
CFTR, CDH6, C9, IL22RA1, LPO, LOC100128398, EFNA5, LOC730668, PCBP3, KCNA5, HECW2, C1orf210, CRIP3, S100A5, SEMA3D, UNC5B, TOX2, NTNG1, SUSD5, OLIG3, MOG, CTAGE1, FGD3, CD200R1, TCP11

Perturbed factor: NR2F2 (DataSet_02_19)
